Glasdegib_NCI-H2122
Homo sapiens, Harmonizome dataset Tahoe Therapeutics Tahoe 100M Perturbation Atlas

Glasdegib perturbation in NCI-H2122 cell line (Tahoe Therapeutics)

Set type: drug perturbation
Association: gene-drug perturbation associations by differential expression of gene following drug perturbation
Measurement: gene expression by RNA-seq

Increased expression (100):
AKAP12, P4HA1, MDM2, NAMPT, P4HB, HOOK2, THOC2, ANKRD11, KDM4C, NDRG1, ROBO2, ENO1, YME1L1, MLLT10, PNISR, SBF2, KMT2C, FUT8, HSP90AB1, PRRC2C, ROBO1, SIPA1L1, MTSS1, TTC3, HELZ,
MYCBP2, APLP2, APP, AFDN, SMG1, GOLGA4, PTBP2, ZNF292, ADAM10, ROCK1, FXR1, FLNB, USP3, TRA2A, MARCHF6, ARFGEF2, CXCL8, ERRFI1, KDM2A, LRBA, NCOR1, TAF1D, DCBLD2, VCL, KIF13B,
POTEF, PAG1, CD2AP, DST, MAP3K2, YEATS2, UBE2K, SERPINE1, ANKRD17, ZFAND3, BRAF, AKAP9, RNF145, HSPD1, BTAF1, UBR5, OGT, PDE10A, USP9X, NKD1, RSRC2, PTK2, GLG1, RREB1, MYH9,
EIF4G2, RAP1B, VEZT, MBNL1, NGLY1, AGFG1, PPFIA1, TCF12, ZNF638, NCOA3, CCNI, RPS6KA3, MACC1, GNAS, MT2A, USP34, MEF2A, YAP1, ARFGEF3, BTG1, GFPT1, BIRC3, ARHGAP21, RCOR1, KANSL1

Decreased expression (100):
MYO1E, CEMIP, PDE4D, LMO7, MUC16, SEMA3C, ITGA2, MAST4, ANXA2, EXT1, ZSWIM6, EGFR, COL6A3, MAP4K4, PITPNC1, MMP1, MMAB, OSMR, B2M, BRIP1, IGF1R, VIM, IFIH1, MAML2, LIMCH1,
NALF1, MED13L, PLOD2, ZC3HAV1, HLA-B, PTPRM, KRT17, TUFT1, TMSB10, CEACAM5, TPT1, ADGRB3, PELI1, SLC38A2, NABP1, PDE3A, CATSPERB, ZBTB20, FBXO11, SVIL, ASPH, FN1, ARIH1, RIGI, NT5C2,
LGALS3, MGAT5, ATOSA, ASAP1, LAMB3, MYO5B, JARID2, AK1, MXD1, MICAL2, IGFBP3, CUX1, MACF1, CD55, BMAL2, PARP14, IFIT3, MAML3, SHB, ERBIN, RBM47, BAIAP2L1, IFIT2, C6orf132, SYNE2,
INTS6, SLC7A2, NEK7, SACK1A, JUP, PLAUR, SEPTIN10, CYP3A5, NCOR2, ATP2C2, SLC38A1, MUC13, ACTG1, IGF2, HPCAL1, ABCG1, GRB10, CRADD, FAT1, SLC5A3, ADAMTS12, BPTF, PKP4, ADAMTS6, SLC25A51
